Organism: Homo sapiens
Source: Harmonizome dataset CMAP Signatures of Differentially Expressed Genes for Small Molecules
Set type: small molecule perturbation
Association: gene-small molecule associations by differential expression of gene following small molecule perturbation
Measurement: gene expression by microarray

Increased expression (100):
- MXD3 (MAX dimerization protein 3)
- CXCL10 (C-X-C motif chemokine ligand 10)
- PPP1R16B (protein phosphatase 1 regulatory subunit 16B)
- CCRL2 (C-C motif chemokine receptor like 2)
- ST3GAL5 (ST3 beta-galactoside alpha-2,3-sialyltransferase 5)
- MED14 (mediator complex subunit 14)
- CDC14A (cell division cycle 14A)
- ABCD4 (ATP binding cassette subfamily D member 4)
- WAPL (WAPL cohesin release factor)
- AXL (AXL receptor tyrosine kinase)
- ULK2 (unc-51 like autophagy activating kinase 2)
- BMP6 (bone morphogenetic protein 6)
- CD86 (CD86 molecule)
- IL1B (interleukin 1 beta)
- TNIK (TRAF2 and NCK interacting kinase)
- TGM5 (transglutaminase 5)
- BIN1 (bridging integrator 1)
- TTC38 (tetratricopeptide repeat domain 38)
- IL24 (interleukin 24)
- SLC23A2 (solute carrier family 23 member 2)
- TNS1 (tensin 1)
- ELMO3 (engulfment and cell motility 3)
- AGER (advanced glycosylation end-product specific receptor)
- ITGB4 (integrin subunit beta 4)
- ZNF345 (zinc finger protein 345)
- DUSP4 (dual specificity phosphatase 4)
- FGF2 (fibroblast growth factor 2)
- JAG1 (jagged canonical Notch ligand 1)
- ICOSLG (inducible T cell costimulator ligand)
- PPFIBP1 (PPFIB scaffold protein 1)
- MEF2C (myocyte enhancer factor 2C)
- DUSP1 (dual specificity phosphatase 1)
- DVL1 (dishevelled segment polarity protein 1)
- EFNA4 (ephrin A4)
- PTEN (phosphatase and tensin homolog)
- TBC1D17 (TBC1 domain family member 17)
- PDE4B (phosphodiesterase 4B)
- NR4A2 (nuclear receptor subfamily 4 group A member 2)
- AP5S1 (adaptor related protein complex 5 subunit sigma 1)
- DEAF1 (DEAF1 transcription factor)
- ZFYVE9 (zinc finger FYVE-type containing 9)
- ADA2 (adenosine deaminase 2)
- NRCAM (neuronal cell adhesion molecule)
- MICALL1 (MICAL like 1)
- DDAH2 (DDAH family member 2, ADMA-independent)
- NAMPT (nicotinamide phosphoribosyltransferase)
- CMAHP (cytidine monophospho-N-acetylneuraminic acid hydroxylase, pseudogene)
- CEP164 (centrosomal protein 164)
- CDH6 (cadherin 6)
- SHFL (shiftless antiviral inhibitor of ribosomal frameshifting)
- SNTB2 (syntrophin beta 2)
- FADS3 (fatty acid desaturase 3)
- ACACB (acetyl-CoA carboxylase beta)
- DNPEP (aspartyl aminopeptidase)
- MAPK7 (mitogen-activated protein kinase 7)
- PYGB (glycogen phosphorylase B)
- ISG15 (ISG15 ubiquitin like modifier)
- NRP1 (neuropilin 1)
- OAS2 (2'-5'-oligoadenylate synthetase 2)
- RPL35A (ribosomal protein L35a)
- PDE3B (phosphodiesterase 3B)
- TRAPPC9 (trafficking protein particle complex subunit 9)
- AREG (amphiregulin)
- B4GALT2 (beta-1,4-galactosyltransferase 2)
- OR7E156P (olfactory receptor family 7 subfamily E member 156 pseudogene)
- SPTAN1 (spectrin alpha, non-erythrocytic 1)
- MIR22HG (MIR22 host gene)
- KYNU (kynureninase)
- PLCG1 (phospholipase C gamma 1)
- CHRNA10 (cholinergic receptor nicotinic alpha 10 subunit)
- FAM13A (family with sequence similarity 13 member A)
- AURKA (aurora kinase A)
- SMG5 (SMG5 nonsense mediated mRNA decay factor)
- TTLL3 (tubulin tyrosine ligase like 3)
- ATP1B1 (ATPase Na+/K+ transporting subunit beta 1)
- SH3BP5 (SH3 domain binding protein 5)
- NABP1 (nucleic acid binding protein 1)
- THBS1 (thrombospondin 1)
- MCTP2 (multiple C2 and transmembrane domain containing 2)
- MUC1 (mucin 1, cell surface associated)
- TMEM158 (transmembrane protein 158)
- HCFC1R1 (host cell factor C1 regulator 1)
- PDLIM2 (PDZ and LIM domain 2)
- GOLGA8A (golgin A8 family member A)
- PRKCZ (protein kinase C zeta)
- ARL4C (ARF like GTPase 4C)
- FBRS (fibrosin)
- NR4A3 (nuclear receptor subfamily 4 group A member 3)
- RDH5 (retinol dehydrogenase 5)
- CREM (cAMP responsive element modulator)
- FTH1 (ferritin heavy chain 1)
- CAPN10 (calpain 10)
- MR1 (major histocompatibility complex, class I-related)
- ADAMDEC1 (ADAM like decysin 1)
- MTA1 (metastasis associated 1)
- SLC44A1 (solute carrier family 44 member 1)
- CBX8 (chromobox 8)
- CCL20 (C-C motif chemokine ligand 20)
- UPF3A (UPF3A regulator of nonsense mediated mRNA decay)
- TPM1 (tropomyosin 1)

Decreased expression (99):
TRAF1 GMPPB WDR33 UBE2NL XKR8 TWNK ZNF493 MTCP1 BAMBI PDSS1 ADAM23 POLR2F THEM6 GNG7 NLRX1 DGLUCY JMJD4 KCTD20 EEF2KMT NDE1 HDAC9 CTNNBIP1 ODF2 FAM53B CD320
RABL6 FHL3 ASPSCR1 CORO2A SLC12A9 SIRAL2 KPTN ACOX2 CCDC186 YIPF1 SPR NT5M LZTS3 DHRS11 TUT1 FBXL7 BAG4 MMP2 KLK5 PLGRKT HP HSPBP1 KCNA3 VPS33A HPSE
INF2 CES3 CCL27 FOSL1 ADRB2 CEP97 PGGT1B AEN TMOD3 DGKG SMYD5 GABRA4 METTL2B STARD13 UBP1 NKX3-2 ERCC6L PAK1 DNMBP CHST12 ECSIT LINS1 CORO7 GDPD3 DDRGK1
TCTA CNR2 A1CF MRM1 CD1D CRYL1 SPATA20 CTDP1 ADAM15 RPP25 ZNF574 SURF2 RNF167 ABCC5 QSER1 PRSS12 IRS1 IKZF5 PALS1 IDI2-AS1 DDX54 HIVEP3 ITGA10 TESK1

Gene set: tribenoside-2946
